Organism: Homo sapiens
Source: Enrichr library LINCS L1000 Chem Pert
Set type: genes differentially expressed after treatment with a drug or compound
Resource: https://clue.io/

Up-regulated or higher (70):
- JMJD6 (jumonji domain containing 6, arginine demethylase and lysine hydroxylase)
- RGS5 (regulator of G protein signaling 5)
- COL11A1 (collagen type XI alpha 1 chain)
- COL9A3 (collagen type IX alpha 3 chain)
- ZFP36 (ZFP36 zinc finger CCCH-type)
- HSPH1 (heat shock protein family H (Hsp110) member 1)
- KRT14 (keratin 14)
- PGGHG (protein-glucosylgalactosylhydroxylysine glucosidase)
- TRIM29 (tripartite motif containing 29)
- CLU (clusterin)
- LPAR6 (lysophosphatidic acid receptor 6)
- GPNMB (glycoprotein nmb)
- CHMP6 (charged multivesicular body protein 6)
- HSPA6 (heat shock protein family A (Hsp70) member 6)
- IER2 (immediate early response 2)
- GPX3 (glutathione peroxidase 3)
- JUNB (JunB proto-oncogene, AP-1 transcription factor subunit)
- CD34 (CD34 molecule)
- HSPA1A (heat shock protein family A (Hsp70) member 1A)
- ME1 (malic enzyme 1)
- PEG3 (paternally expressed 3)
- EGR2 (early growth response 2)
- FOSB (FosB proto-oncogene, AP-1 transcription factor subunit)
- IER5 (immediate early response 5)
- IL1R2 (interleukin 1 receptor type 2)
- KLF2 (KLF transcription factor 2)
- RGS16 (regulator of G protein signaling 16)
- GATA2 (GATA binding protein 2)
- SC5D (sterol-C5-desaturase)
- SELE (selectin E)
- SFN (stratifin)
- AZGP1 (alpha-2-glycoprotein 1, zinc-binding)
- ITM2A (integral membrane protein 2A)
- PFN2 (profilin 2)
- LAMP5 (lysosome associated membrane protein 5)
- C1QA (complement C1q A chain)
- GADD45B (growth arrest and DNA damage inducible beta)
- EGR1 (early growth response 1)
- NR4A1 (nuclear receptor subfamily 4 group A member 1)
- DDIT3 (DNA damage inducible transcript 3)
- PRELP (proline and arginine rich end leucine rich repeat protein)
- ATF3 (activating transcription factor 3)
- PPP1R15A (protein phosphatase 1 regulatory subunit 15A)
- CD69 (CD69 molecule)
- BTG2 (BTG anti-proliferation factor 2)
- HMOX1 (heme oxygenase 1)
- DCN (decorin)
- HBB (hemoglobin subunit beta)
- MLLT11 (MLLT11 transcription factor 7 cofactor)
- FRZB (frizzled related protein)
- HSPA8 (heat shock protein family A (Hsp70) member 8)
- DNAJB1 (DnaJ heat shock protein family (Hsp40) member B1)
- HERPUD1 (homocysteine inducible ER protein with ubiquitin like domain 1)
- ADAMTS1 (ADAM metallopeptidase with thrombospondin type 1 motif 1)
- DUSP1 (dual specificity phosphatase 1)
- RGS1 (regulator of G protein signaling 1)
- FOS (Fos proto-oncogene, AP-1 transcription factor subunit)
- CCN2 (cellular communication network factor 2)
- KRT5 (keratin 5)
- ZNF423 (zinc finger protein 423)
- IFI27 (interferon alpha inducible protein 27)
- H2BC8 (H2B clustered histone 8)
- ISG20 (interferon stimulated exonuclease gene 20)
- HMGCS1 (3-hydroxy-3-methylglutaryl-CoA synthase 1)
- DNAJA1 (DnaJ heat shock protein family (Hsp40) member A1)
- TYROBP (transmembrane immune signaling adaptor TYROBP)
- KLK10 (kallikrein related peptidase 10)
- DUSP2 (dual specificity phosphatase 2)
- SAT1 (spermidine/spermine N1-acetyltransferase 1)
- GADD45A (growth arrest and DNA damage inducible alpha)

Down-regulated or lower (65):
- ABL1 (ABL proto-oncogene 1, non-receptor tyrosine kinase)
- ACSL5 (acyl-CoA synthetase long chain family member 5)
- ADD3 (adducin 3)
- AHNAK (AHNAK nucleoprotein)
- ALG13 (ALG13 UDP-N-acetylglucosaminyltransferase subunit)
- CA2 (carbonic anhydrase 2)
- CAST (calpastatin)
- CCNA2 (cyclin A2)
- CDC25B (cell division cycle 25B)
- CDK14 (cyclin dependent kinase 14)
- CLIC4 (CLIC family member 4)
- CLMN (calmin)
- COL4A5 (collagen type IV alpha 5 chain)
- CPD (carboxypeptidase D)
- CPOX (coproporphyrinogen oxidase)
- CRABP2 (cellular retinoic acid binding protein 2)
- CTNND1 (catenin delta 1)
- CUL4B (cullin 4B)
- DMXL2 (Dmx like 2)
- DST (dystonin)
- EREG (epiregulin)
- ERLIN1 (ER lipid raft associated 1)
- ESR1 (estrogen receptor 1)
- FLNB (filamin B)
- FLRT2 (fibronectin leucine rich transmembrane protein 2)
- GALNT7 (polypeptide N-acetylgalactosaminyltransferase 7)
- HDAC4 (histone deacetylase 4)
- HMG20B (high mobility group 20B)
- ITPRID2 (ITPR interacting domain containing 2)
- MAVS (mitochondrial antiviral signaling protein)
- MET (MET proto-oncogene, receptor tyrosine kinase)
- MLEC (malectin)
- MS4A1 (membrane spanning 4-domains A1)
- MYOF (myoferlin)
- NECTIN3 (nectin cell adhesion molecule 3)
- NEK7 (NIMA related kinase 7)
- NOTCH2 (notch receptor 2)
- ORC1 (origin recognition complex subunit 1)
- PDGFC (platelet derived growth factor C)
- PEG10 (paternally expressed 10)
- PLAT (plasminogen activator, tissue type)
- POLG2 (DNA polymerase gamma 2, accessory subunit)
- PRKAR1A (protein kinase cAMP-dependent type I regulatory subunit alpha)
- PRKAR2B (protein kinase cAMP-dependent type II regulatory subunit beta)
- PRKDC (protein kinase, DNA-activated, catalytic subunit)
- RALGDS (ral guanine nucleotide dissociation stimulator)
- RARRES1 (retinoic acid receptor responder 1)
- RASA1 (RAS p21 protein activator 1)
- SATB2 (SATB homeobox 2)
- SCNN1A (sodium channel epithelial 1 subunit alpha)
- SEPTIN10 (septin 10)
- SH3BGRL (SH3 domain binding glutamate rich protein like)
- SLC25A37 (solute carrier family 25 member 37)
- SPTSSA (serine palmitoyltransferase small subunit A)
- SRPX (sushi repeat containing protein X-linked)
- TENT5A (terminal nucleotidyltransferase 5A)
- TLE1 (TLE family member 1, transcriptional corepressor)
- TMEM123 (transmembrane protein 123)
- TMX1 (thioredoxin related transmembrane protein 1)
- TNC (tenascin C)
- TOX3 (TOX high mobility group box family member 3)
- TPBG (trophoblast glycoprotein)
- TRIB2 (tribbles pseudokinase 2)
- UGT2B17 (UDP glucuronosyltransferase family 2 member B17)
- VCAN (versican)

Gene list: LJP006 MDAMB231 24H-withaferin-a-10
